Organism: Mus musculus
Source: Enrichr library RNAseq Automatic GEO Signatures Mouse
Set type: genes differentially expressed between conditions of a GEO RNA-seq study

Up-regulated or higher (250):
Abcb1a Abcb1b Ablim1 AC132444.6 AC182748.3 Actn4 Ada Adamts9 Aire Ajuba Akr1b1 Aldh1l1 Aldh4a1 Alox5 Amotl2 Ano3 Anxa8 Ap1s3 Apaf1 Apela Arap1 Arap2 Arhgap32 Arhgef28 Arhgef3
Arid1a Arid5b Armcx1 B3gnt7 Baiap2 Bcat2 Bckdha Bend3 Brix1 Btbd19 C77370 Ca2 Ca4 Cad Caps2 Ccn2 Ccpg1 Cd24a Cdh3 Ckap2 Col18a1 Col6a4 Cpt1c Creb3l1 Crebrf
Cripto Crmp1 Ctbp2 Cth Ctnnal1 Ctsf D1Pas1 Ddit4l Ddx39a Def6 Dhx16 Dido1 Dmtn Dnmt3a Dnmt3b Dnmt3l Dppa2 Dppa4 Dpysl3 Eda2r Efnb2 Enah Enc1 Eng Enox1
Enpp2 Enpp3 Epas1 Epb41l4a Etv5 F2r Fat1 Fgf15 Fgfbp1 G3bp2 Gadd45a Galnt6 Gdf3 Gja1 Gm13034 Gm13135 Gm17131 Gm17132 GM21750 Gm21769 GM21897 GM21962 Gm3052 Gm42669 Gm42927
Gm43540 Gm45038 Gm45105 Gpa33 Gpc4 Gpx3 Grhl2 Gripap1 Gsto1 Gtse1 Hexim1 Ifitm1 Ifitm3 Igfbp3 Jag1 Jarid2 Jup Kbtbd11 Kdm2b Klhl8 Kndc1 Krt42 L1td1 Lefty1 Lefty2
Lgr4 Lin28a Lpin1 Lrig3 Lrp2 Man2b1 Manba Map4k3 Matn1 Mcam Mcm3ap Mdm2 Mkrn1 Mmrn2 Morc1 Mup6 Mvp Mycl Mycn Nav2 Nefh Neurod1 Niban2 Nodal Myc
Notum Nr0b1 Odc1 Otx2 P2rx7 Pakap Pcdhga8 Pcnt Pcx Pdzd4 Peg10 Pgap1 Phlda3 Pign Pim2 Pkp2 Plcd4 Plekhg1 Plk2 Plod2 Pmaip1 Pmm1 Pnp Podxl Pou3f1
Prdm1 Prrg4 Ptch2 Ptk2b Ptk7 Ptp4a3 Ptpn14 Rcor2 Reg2 Rhpn2 Rrn3 Rtkn S100a10 Samd9l Sdc4 Tdh Septin1 Serinc5 Serpine2 Sesn2 Setx Sgk1 Sinhcaf Slc19a2 Slc20a1
Slc2a1 Slc38a2 Slc39a14 Slc4a11 Slc6a15 Slc7a3 Slc7a7 Sox13 Spn Spta1 Stc2 Stmn1 Stx3 Styxl2 Sulf1 Synm Tanc1 Tek Tex19.1 Tfe3 Thoc6 Thrap3 Tle4 Tmem72 Tmtc3
Tns3 Trh Trim2 Trim28 Trim36 Trp53 Trp53inp1 Trp73 Ttn Ubr5 Unc5b Upf2 Usp7 Utf1 Utp20 Vangl1 Zfp28 Zfp365 Zfp36l1 Zfp462 Zfp750 Zfp819 Zic3 Zscan10 Zscan4f

Down-regulated or lower (250):
Pik3r3, Zswim8, Gabbr1, Gls, Shisa8, Rps20, Ppp1r18, Zfyve28, Stra8, Rad54l, Cidea, Slc2a3, Nsd2, Rec8, Uckl1, Cpt1a, Crip1, Dnase2a, Ankrd44, Scd2, Dsp, Grb10, Erdr1x, Gipc1, Cryz,
Aldh18a1, Adgre5, Bahcc1, Taf15, Pecam1, Slc25a4, Dpp8, Ltbp3, B3gat3, Itga5, Bhlhe40, Fancd2, Gjb3, Pabpc4, Rnft2, Ctsb, Hk1, Rhbdd2, Mpnd, Leng8, Atp11b, Mapk4, Gnas, Wsb1, Itpr3,
Slc41a1, Lgals1, Tarm1, Ly75, Ephb4, Vdac1, Gca, Tmem181b-ps, Hebp1, Reep5, Coro6, Foxn4, Cux2, Tfrc, Tbc1d9b, Alpl, Ocrl, Fam81a, Rhbdd1, Trappc6a, Cotl1, Usp11, Rhoc, Mt2, Dip2a,
Kit, Camkk2, Cenph, Ttc12, Dlgap3, 2510009E07Rik, Mdk, Phka2, Tob1, Atp1b2, Arf5, Meioc, Gnpda1, Rapgef3, Macroh2a1, Lig1, Tmem181a, Galnt16, Fbn2, Pld3, Ap3b2, Coro1b, Spg7, Aqp3, Ppp6r2,
Mmp11, Mapk8ip3, Arsg, Zan, Eef1a1, Amt, Hap1, Dzip3, Chid1, Tgm2, Cox7a1, H2-T13, Fn1, Pigz, Adam11, Abat, Dmc1, Zdhhc18, Inhbb, Bard1, Scn8a, Abca3, BC067074, Zwilch, Cox6b2,
Gpc1, Abcg4, Tex26, Tmem231, Abca7, Mrc2, Lpcat3, Clk3, Pclaf, Meltf, Pou6f1, Tll1, Scpep1, Senp3, Txnip, Tubb6, Cenpv, Gadd45b, Ttyh2, Cldn4, Galnt2, Man2a2, Nrm, Scarb1, Slc29a1,
Chpt1, Cmtm7, Rbm20, Arpc1b, Pex6, Ftl1-ps1, Add3, Slit2, Srgap1, Iqgap3, Tecr, Gnptab, Bub1, Hexa, Tle5, Klf10, E2f1, Camk2n1, Tmem134, Cstpp1, Ier5l, Zmym3, Slc16a6, Nol4l, Dusp9,
Capns1, Lamp2, Psap, Mtch1, Vat1, Tmem191, Sgsm1, Coq2, Itfg1, Add1, Rnf157, Map1a, Got1l1, Pck2, Slc15a1, Ltbp1, App, Lgi2, Jund, Katnip, Flnc, Fbxo36, Atp1a3, Cadps2, Megf11, Acsl3,
Col9a2, Ckb, Atp1b1, Rhob, Adgra2, Ptprs, Srcin1, Plcb3, Mymx, Uhrf1, Ppdpf, Slc1a5, Mt1, Fanca, Pomt1, Kntc1, Ahi1, Dars2, Actg1, Hsp90aa1, Slc12a7, Prph, Dmrt1, Clip1, Pltp,
Zfp523, Cbln1, Atp2b2, Naga, Letmd1, Ptgr1, Gde1, Ucp2, Cdx1, Tab1, Ablim2, Lgmn, Zdhhc2, Zfp521, Rfx5, Zc3h6, Scd1, Gpi1, Ctsz, Slc25a39, Nemp2, Eif4g3, Gstz1, Tagln2

Gene list: Regulated Cid755673 Embryonic Stem GSE135625 1
Study: GSE135625
